CPC019 VCAP 6H-BRD-K74486276-10.0
Homo sapiens, Enrichr library LINCS L1000 Chem Pert

Set type: genes differentially expressed after treatment with a drug or compound
Resource: https://clue.io/

Up-regulated or higher (77):
NOTCH1, CDH2, LYRM1, ANKMY1, CCL5, HESX1, ARHGAP28, CLPP, ETAA1, ITGAE, ALDH7A1, CACYBP, PTK2B, HBB, C5, ADGRB1, ALDOB, ZNF91, CCDC91, EP400, ARHGAP33, BAHD1, PRY, PRB1, DHX9,
CRYGA, GNB5, RETREG2, TPI1, ACTB, ESYT1, AOAH, BATF, LHCGR, ELAVL1, CACNG5, ADAM11, AMZ2, BMP7, EHMT1, ATP6V0C, BBIP1, EGFR, AKAP13, AMT, PPIL2, ASB4, CA12, AP3S2, KCNK5,
AFF1, RBM48, CNOT8, FGA, FOXG1, PGGHG, MAPKBP1, KHDRBS3, SPAG7, CEP97, CBFA2T2, ABL1, GCFC2, CHRDL1, DSG2, RABGAP1L, EIF1AX, IFI44L, COL19A1, CNOT3, NAXD, CHMP6, MSH6, ZNF83, ASIC2,
TCF12, DECR2

Down-regulated or lower (21):
LILRB3, ATP2B2, INPP5D, COL16A1, COL10A1, CDKN2A, HSPG2, CCNC, ACLY, TFDP1, CA5BP1, DSN1, BEX4, DPY19L2P2, RFX5, IFNGR1, TNFRSF9, GTPBP3, BICD2, SYNRG, CAD
